# GSE213588 10 V 13 TRAMETINIB HUMAN

Organism: Homo sapiens
Source: Enrichr library RummaGEO DrugPerturbations 2025
Set type: genes differentially expressed after treatment with a drug or compound
Resource: https://rummageo.com/

Up-regulated or higher (1303):
DTWD1, BICD1, KLF7, FAM171A1, TMEM154, CEP290, NKAPD1, CD74, ITGB8, RASA3, PITPNB, TUBG2, SEMA6B, SIK3, PRPF3, ALDH3B1, RARG, SPOCK1, MRM1, CSNK2A2, PCOLCE, CRCP, TXNRD1, FAM133B, PTGR2,
MYRF, B4GALNT4, IGF2BP3, USP42, TPCN1, DLAT, MPHOSPH9, NNT, EMC9, NT5DC3, COA1, CAVIN3, CPT1B, PLIN1, TMEM260, GRB10, DPH5, NEXN, ADAM17, PCGF6, PHF11, SUPV3L1, HOXC10, CCDC77, AKIP1,
RPF1, LAMB1, B3GNT7, ZNF326, OSMR, APOL6, SAMD11, PLEKHN1, LPIN1, PRDX2, SETD7, PYROXD1, CHTOP, AFG2B, SRSF3, LARP6, MYO19, TARS1, SCARA3, NVL, DPYSL2, SEMA3B, EZR, MUSK, LBHD1,
RPSA, PAPPA2, MOCOS, CCNDBP1, YWHAH, BRD2, OXCT1, LIMK1, CEP164, NOP58, FRMD8, ATAD3B, AP4E1, ZCCHC7, RIN2, C20orf96, MLLT10, ABCB9, TMX2, ERMARD, MTMR11, YWHAG, CNKSR3, TRMT6, LARP1B,
TRIM16, CCPG1, RSL24D1, MLLT3, BUD23, PCK2, ELOVL6, PPP2R2A, GPCPD1, INTS10, UGGT2, IARS1, ZNF391, LRRC37A2, ZNF202, SMARCC1, SETD2, PITPNM2, ZNF469, EBPL, SH2D4A, TAMM41, KCNMA1, MTAP, GDI2,
TJP1, UBE2J2, ARIH2, RBL1, SULF2, CAMSAP1, WDR74, CDH13, HBP1, PLA2G4A, TGFA, LMO4, ZFR, MXRA8, UBE2H, FTSJ1, PANX2, NOL9, COX19, SHISA5, RPS14, CACNB1, B4GALNT3, SIK2, AMIGO2,
MTO1, GPR176, TAF1D, CLMP, MTHFD2, BUD31, TCTA, PCNX2, ICE1, ANAPC1, EFL1, ZFHX4, PRKAB1, NOL8, FAN1, DIS3, ELP2, TUT7, TBCK, TTC39C, SYNGR2, IPO5, DCBLD2, SNAPC4, SRI,
WDR27, ASNS, KYNU, ACSS1, RWDD2B, CCDC74A, S100A6, DEPDC5, NAPB, MAPKAPK3, EIF2A, ANK3, DROSHA, GPAT3, HLA-DRA, LURAP1L, FBF1, HAUS2, CAVIN1, MIPEP, AGPS, PPY, GSTM1, ITFG2, PPP3CC,
NOTCH2NLB, KANSL2, BMP1, MPP3, RPF2, UAP1, DCAF1, ARHGEF28, ZBTB47, LRSAM1, CSPP1, CCT5, DNAH9, STON1, PAQR5, TBK1, C2orf81, RANBP17, TWNK, TAPBPL, PSAT1, DHX35, ZNF385A, URB1, EFNB2,
HES7, SUGT1, QSER1, KLF12, FOSL1, TTC7A, MYORG, PSMG3, EML1, RXYLT1, PHGDH, ATRIP, RB1CC1, DMTN, AUH, PCID2, ZNG1E, PA2G4, TTC12, MIF4GD, UHRF2, ATL2, USP3, SNX13, ZC3H8,
YTHDC2, RTTN, S100A9, CEP152, ECE1, HECW1, CRNKL1, PLP2, ATXN2, MAP1B, OXSR1, FLNB, H3-3B, DENND11, INSIG1, ABCA1, ARAP2, GCNA, ATP1B1, DGLUCY, MCU, COG3, NAA25, TARBP2, ZEB1,
PCSK7, PRSS12, GPC6, MDK, SLC9A7, MYCBP2, NUP205, TRMT10B, TMTC2, SRRT, TASOR2, PDE1C, SRD5A1, NRIP1, PITRM1, TDP1, TLN2, CTSB, CNPY3, SH3D19, RPL10A, CFAP418, MED10, TMEM222, TCF12,
MCM7, ERBB3, SMURF2, RABEPK, PHLDB2, BRAF, WNT10B, HEG1, ACACA, EIF3D, NUP107, NEDD4, HEATR6, DPAGT1, PCYT1A, AK8, CRYBG1, RNASEH2B, ZNF365, KLC4, MELTF, NLRP4, PUS1, EXOSC7, LRRC49,
JUN, RILPL2, DRD2, ORAI2, TTC17, CRACR2A, CREB3L2, CYP26B1, LRRC37B, MCEE, DNA2, TCP1, TTLL12, MBD4, SMG1, ZNF212, UTP20, LYPD1, CCNB1IP1, ZC3H6, GBE1, BCAT1, BCLAF1, SMC1B, PFKFB4,
WDR83, GLIS2, ESD, RSRC2, CYB5R2, CCDC85B, DVL1, EHBP1L1, NFX1, PPP1R35, DGUOK, ZCWPW1, DUSP12, KDM7A, METTL22, CCDC125, DPY19L2, HIBADH, RPL3, NBPF19, VDAC2, CHD1L, TRIB3, YDJC, ELP3,
NREP, RAB40A, ENOSF1, ANKRD16, UBAP2, PEX7, DENND5A, FAM193A, HIF1A, AVL9, SLC5A3, TLR6, EMC4, ANO6, ZMYM5, HINFP, GALNT15, NBPF11, MX2, HEBP2, PPIF, C2CD3, PIBF1, ZKSCAN5, S100A4,
HLA-DPA1, HLA-DMA, BNIP3, STAMBP, TATDN1, CAV1, RBM6, GARS1, TADA2A, CBX5, SEH1L, PDPK1, XPO5, PFKP, PDSS1, CCDC6, FAM107B, ST7L, PRKCI, ITGA3, RITA1, RINT1, TRPV4, TXNDC5, GTF3A,
WBP4, DNTTIP1, POLG2, TCERG1, DDR2, RAD51C, NBPF15, BMAL2, NBPF12, TSC22D1, KRT18, BRIX1, TGFB1, MAP4, GUF1, DXO, APP, TRPM7, NT5C2, SPATA17, MINDY4, RHBDD2, PRMT3, DLX5, POPDC3,
DNAJC2, TRIM25, RNF215, TRIM56, VEZF1, LAMA2, ENO3, VWA8, AK1, CTSC, SETD4, TYW5, NHERF2, SMARCD3, KIAA1217, NDUFAF5, NUP155, PDGFRB, STPG1, SLMAP, MKKS, TIPARP, SNRNP48, SLC35D2, DDX56,
ZFAT, MAP3K4, SDCCAG8, ADPRM, KRT8, SDF2, STYXL1, SLC35D4, RIOK3, SYNJ2, HNRNPA2B1, ATXN7L2, VPS13C, CNTNAP3, DCLK2, SLC9B2, CENPS-CORT, ACTR3B, SLC12A8, EXT2, EZH2, SH2B2, AQR, RBM39, CEP295,
DDX42, EPOP, TRAPPC8, SENP1, TMEM243, METTL2B, ZNG1B, PRKRIP1, LRRC27, MIA3, GATA6, ADAP1, PTPRK, RUNX2, SLAIN1, FOXK1, TTL, ESYT2, VEGFC, KIAA1671, ZBTB38, GRIK5, CDC42EP4, DNAJC25, VASP,
MEX3A, TLR4, ASPH, SERPINA2, SLC16A9, SLC6A9, CD109, NCR3LG1, PMPCB, NBPF14, MYC, PTCD2, SLFN11, ARHGAP26, BAG2, LGALS12, RUNX1, NPEPPS, LMCD1, SPG11, ANKRD36, PTPRE, NKX2-5, DNHD1, CSGALNACT1,
RFFL, SNX15, PLCE1, CXorf38, TIMCC, SMCHD1, ALDH1L2, USP13, KRT15, IGF2BP2, ANP32B, FAM149B1, ZBTB44, GFPT2, CALD1, TYSND1, CCDC66, GNPAT, UPF2, ADAMTS16, RSKR, SLC7A11, CHST3, HOOK2, P2RX5,
TAF15, RPS19BP1, HLA-DRB3, ROBO1, LFNG, UBR1, DKK3, FOXO3, PTPN12, NAAA, DENND4C, TCF7L2, TNFRSF1B, XPO4, GGT1, TFB1M, NAA35, ZNF260, RAPGEF3, SEC61A2, DDTL, TFPI, AFAP1, SDK1, ABCB4,
SH3RF3, IGFBP6, EIF5, CCNT1, PRRC2B, AXL, SLC25A37, TMCO6, SPTBN2, WRN, WASHC1, INO80, CAPRIN1, RPUSD4, CLCN2, SOX2, METTL25B, KRABD3, CDK5RAP2, WDR5, DNAJC6, RAP1GAP2, FBXO38, KDM4C, STRA6,
USP39, THUMPD2, PTBP2, RPL5, PHF21B, LARP4B, RASIP1, RNF24, KCTD9, DEAF1, VCAN, SHISA2, SPATS2, PRKG1, CUTC, HCN2, P3H3, SATB2, RMND1, CENATAC, ZRANB3, BFSP1, FNTA, PLXNB1, PARP4,
DENND3, SERGEF, HACD2, NDUFAF6, STT3A, EIF4A2, DYNC2I1, EAPP, SKIL, AHI1, FGF5, ESPN, FRA10AC1, IFT74, PTPRH, CGREF1, RAD52, TBC1D19, MCM9, ERAP2, TTC19, RHOC, AKAP9, ADAM9, CIITA,
CCNL1, CACNA2D3, ITPA, DNM1, HTATIP2, NOL6, GTF2F2, MAGEC2, ADGRE5, POLR1E, IMPACT, IFRD2, REXO4, MICAL2, METTL2A, FGFRL1, ANKRD13A, ZDHHC2, CATSPER1, OLFML2A, TMEM62, RICTOR, SPTBN5, AFDN, TMEM167B,
PDSS2, CKAP4, UBR2, QNG1, RABGEF1, SLC25A21, FJX1, TRMT61A, TRAPPC4, RPAP3, GAA, MBTD1, RRP7A, ACP6, SYNE1, XRN2, SMC4, SMOX, GPR153, TPP2, FERMT3, EIF3B, SELENOH, SLC16A7, FRMD3,
PLAA, MRRF, SINHCAF, CDKN2B, SEMA3C, RPL19, SULF1, HOMER2, BUB1B, SRSF6, NF1, ACOX2, INPP5B, PAN3, ERBB2, SYTL5, WDR19, SMURF1, CEP95, ATXN1, SORD, FNBP4, SLC6A15, TSEN2, HDGF,
IL31RA, RCOR3, RPL37, STC2, ERRFI1, AZGP1, MED17, TMOD1, HOXC11, ANKS3, PRKCSH, IQCE, STK16, ABCC2, S100A2, COL8A1, PRDM4, PAXIP1, NPIPB5, KAZALD1, USP6NL, RASSF1, STX1A, QSOX2, NT5C3A,
NPRL2, PRDM11, PMS1, LIAS, RARS2, DLGAP3, PLEKHH2, FBXO7, SPECC1L, TRA2A, PSMC3IP, SERPINA5, IFRD1, PNPO, RUFY2, DYM, NBPF26, MRPL48, ICAM5, TBCE, CRIM1, NF2, ABRAXAS1, SLC9D1, ZFAND2A,
PGM5, TSTD2, SRXN1, RAC2, CCDC136, NEMF, PERP, RPS6KB1, IPO7, AHRR, LTB4R2, OSBPL10, KSR1, NKTR, ITPR2, FSTL3, GIN1, PTCD1, PPP4R1, ALG5, HLA-B, DNAJB6, PAK1IP1, TARS3, CNNM3,
STX2, RBM33, COLEC12, FAM193B, GDNF, CGAS, NRP1, EXOSC8, WDR17, USP15, OSBPL3, PLPP4, NSMF, TNFRSF11B, FBXO41, WHR1, GBP2, NPIPA9, GDF11, FBXW8, CELSR2, CLHC1, MAN2A1, KIAA1755, DAGLB,
ODR4, PAWR, PDAP1, CLU, SELPLG, DNAJC17, ANTXR2, CELSR3, PUS7L, LIF, DDIT4, TRPV3, NFIB, ZNF638, VPS39, SRSF4, FERMT1, STARD13, XPOT, INTS13, FAM120A, PEX16, DLK2, HNRNPH3, RABL3,
ZW10, RBM34, ST6GALNAC6, DSCAM, SRSF7, MRPL45, GLIS3, HOXB9, NPIPB12, SHB, ARRDC2, SLC38A2, SMAD3, DDX50, HRNR, EDIL3, TBC1D15, LMAN1, PFDN2, USP8, NUP160, TRIM44, EEF1B2, AJUBA, PSME4,
TRIM37, GLIPR1, CKB, RPS6, SERPINB1, C6orf62, TNPO3, FABP6, BRD9, NKX2-6, RABGGTB, THBS3, PHB2, SRPK1, CDC42EP3, POMT2, CTNNAL1, PTGES, NUP88, ALDH3A2, FYRD1, TDRD1, ADORA1, SLTM, MID1IP1,
CPAP, SLC22A15, TRIT1, COLEC10, NOTCH2NLC, UBE3C, SEL1L3, COL12A1, CA3, VAPB, PRELID3A, PDCD11, PGM2L1, TUBGCP4, JUND, DNAJB12, PRKAG2, MRPL23, TTC13, SCRN1, SORBS3, AGAP9, FAM184B, ING3, ZNF282,
GADD45B, CDKN2AIP, ABCC4, NDUFAF1, PCOLCE2, ICE2, GON4L, SP140L, ATP9B, DMTF1, LRIG3, NIPSNAP1, EMSY, ARMH3, RCN1, ANKLE2, CREBZF, KRTAP11-1, TXNIP, SRRM1, CNTLN, DNPH1, NBPF8, SKA3, BACE1,
DDX10, PLXNA3, LRRC37A3, PUS7, KCNB2, EIF3J, BAG1, EMILIN1, TUBA1A, TBC1D8, DCBLD1, DHX9, CACNA2D1, PRPF38B, STEAP3, DFFA, MXRA7, TAGLN2, MTURN, TRMT44, CNTNAP3B, PPM1M, LGR4, HTR7, TRA2B,
SUN1, NLE1, CLCN6, SETDB1, AHR, MYOF, TENM3, EIF1, NCBP2, SEC14L2, KDM5A, DUS4L, STK32B, LETMD1, BMF, KHDRBS3, SACK1G, CARS1, TYW1, CHKB, IMPDH2, ARSJ, BMP6, ZNF783, PARP6,
EPS8L2, MAGOHB, MSH5, CCDC9B, CCDC18, SRPX2, LRRC61, NQO2, ID1, IFT122, LUC7L, DCUN1D2, UNC119B, RASA2, MLLT6, SLC36A4, OGFOD2, TBL2, CDH15, PRPF40B, ATF3, TMSB10, CDR2L, PYGB, TPST2,
ZNF280D, RIOK1, SMPD2, CYB561, PRPF39, USP25, FBXL3, PRKAB2, MTRR, CDH19, SNAPC1, TASP1, GNB3, SLC39A11, TBC1D3B, NOM1, CYP27C1, REXO5, UGT8, GSAP, MMAB, MMP2, TXNL4B, BLTP3B, RHBDD3,
VPS8, TNFRSF12A, ZNF740, LRIG2, KLF5, EPHB3, RAD54B, CACNB3, IFITM3, NAIP, PPA1, LY6K, PTGFR, ORC5, OPHN1, GNL3, ALKBH8, UTP14A, NABP2, PHF3, WDR35, CLIP4, SRGAP2, GMNN, ERCC5,
RNF41, TYW1B, DDR1, FSD1L, PGM3, FGFR3, RUFY1, FOSL2, NUB1, EBF3, PRKCA, TTC38, EN2, CREB5, RPL23, CWC25, PIGW, DHRS13, TBC1D3L, PMS2, NT5C, KIF21A, CEP83, PAPPA, POT1,
CSE1L, SLC9A5, NAT10, BAZ1B, CFAP263, DDX52, XYLB, SNX5, EIF2AK1, KBTBD6, WHAMM, PIGO, FARSB, UEVLD, IGSF9B, GTF2H1, ITGB4, LIMCH1, PACSIN3, DENND5B, CSRP2, FKBP11, STAC, SPATA13, AATF,
SAAL1, OSBPL6, CCZ1B, SLC7A1, EPC1, RAB31, UTP6, TM4SF1, MAFK, MTHFD1L, KDM3A, TTF1, EIF4B, MAP4K5, MYEOV, FRMD5, CD59, PODXL, INTS8, ZZZ3, DOCK5, POLR2H, NAA16, RPL12, DSPP,
ARHGAP29, NOP14, WWP2, HUS1, EGFR, SARNP, NBPF10, TRIM4, CD55, ECPAS, EIF3M, SLC1A3, ZNF862, AGPAT4, RRAS2, B3GALNT2, FUOM, ANKRD23, PMEPA1, RPL17-C18orf32, ARSI, METRNL, THOC5, AGO3, CCT2,
TRPS1, ZNF292, LINGO2, B4GALT2, MYNN, ADAM22, TMBIM6, FOXC1, JAG1, TRMT13, KAT6B, VEGFA, CEP192, FKBP5, SMG7, PPM1E, AKR1C2, LARS1, ADAMTSL4, SH3BGRL, AARSD1, HECW2, RABGAP1, EBF4, THOC1,
NOP56, MAP3K7CL, B4GALT1, CMTM3, HERC4, SMC5, UIMC1, MTRF1L, CAMKK1, MAPKAPK5, PARP12, RRP12, OGA, DDX19B, SLC39A14, EEF1A1, SHPRH, GALK2, RPL14, ZNF521, CWF19L2, PRKAG1, RAPH1, GTPBP4, ZFYVE27,
TASOR, AKAP13, ANAPC16, TGFB2, ITPRIP, PNPLA3, GABARAPL1, DLG1, CHI3L2, PDCD2L, YBX3, PSPC1, POMZP3, FUCA2, CDH2, AGAP4, SFMBT2, LPP, ZNG1C, PANK2, NOL3, TMEM209, AFTPH, BOD1, RDH10,
P4HA1, TMC7, RTCA, SLC25A26, ATF4, GPRC5A, RFT1, CDK14, RNF217, BZW2, CCDC91, HIRA, FAM216A, BEND6, IRF1, AK4, CS, MCRIP2, HOXC6, EIF2AK4, SLC35F2, NSUN2, EGR3, ZNRF3, CCN3,
PIEZO2, CLTCL1, ZNRD2

Down-regulated or lower (1430):
PJA1, POLR3G, UHRF1, EDNRB, RLIM, CLCN4, FOXL2, CTTN, MICOS10, EPAS1, ARPC2, PTPMT1, NFAT5, SLC16A4, TSPAN3, SND1, DAB2, CYB5B, RAB22A, APAF1, PAQR8, BMPR1A, RAB7A, SCUBE3, RBM38,
SCGB1D1, RDH13, GXYLT1, FMN1, RBBP4, BDH1, YPEL5, F2R, ANK2, DCAF16, ZC3H12C, EIF4EBP2, H2AC19, MTSS1, PLEKHA7, TSLIG3A, IFT81, PTAR1, NUDT4, MAPRE1, CPQ, FAM149A, FBXW11, GNB1L, ATAD2,
RAP2B, PPP1R14A, STRIP2, XPNPEP1, PIP4K2A, TFAP2A, STXBP6, ZFP36L1, S100A1, TMEM140, OSBPL9, NPC2, UBTD2, ITGA1, DCP2, NQO1, CCDC14, LITAF, SLC25A16, GALNT14, ELMO2, ZNF704, DPH3, DPF1, RELL1,
FNIP2, IDH3A, ASRGL1, TMC6, ATP6AP1, FZD10, RGS1, EFR3A, CTSL, HNRNPAB, NONO, TUBB3, RUBCNL, TERF2IP, PRKD2, EDEM1, NTN1, CETN3, FAM241B, POLR2K, SALL2, PSMG1, FMN2, HOMEZ, KCNJ12,
CYTH3, SHTN1, PTTG1, ACOT11, TIPIN, BAHCC1, USF2, SUSD6, ADAM10, ASB9, ZNF502, ARL6IP1, PRR11, PHF23, PCLAF, ADI1, MCTP1, CDC6, KIAA1614, TENT5A, CMBL, HERC5, FRMD6, GM2A, MOSPD2,
CAMK4, STRADB, GASK1B, SYDE1, FBLN1, PDP2, TACC1, PYGL, HNRNPU, ZNF850, SERINC5, STX3, ASAH1, PLEKHA4, CTSK, FIP1L1, MAPK1, UBXN2A, IDH1, MOGAT1, RTN4R, TIMM50, RFTN1, ANKRD50, SORCS1,
CABLES2, GYPC, NDUFV1, PCYT2, POLR2L, CARD14, SAMHD1, NRN1, CASKIN1, B4GALT6, PPP1R37, SPG21, ATP5MC3, ERGIC1, BAALC, P3H2, PXMP2, PCDHB16, MATN2, DSTYK, PRPS2, SAMM50, SHC1, ATP6V1C1, PIR,
ZCCHC14, CD36, CAP1, ARMC1, KIT, MREG, CEP170, TFRC, SLC2A10, TERF1, KAT2B, ETNK2, HOXB13, TM7SF3, LGMN, CERK, GPAM, CHUK, TBC1D16, GINS2, RAB17, SCUBE2, LYPD6, MARCHF3, DCAF7,
ZNF776, VSTM2L, ZFAND6, SAMD4A, DHFR, MCRIP1, LRRFIP1, GRAMD4, STAT1, RYBP, TGFBRAP1, RCHY1, ST3GAL5, UBLCP1, IFIT5, LURAP1, PSKH1, TEAD1, GPRIN1, METAP2, ADAM23, C3orf38, KPNA2, NUP210, PLEKHH1,
MRPL11, CPNE3, TIGAR, UBE2D2, ETV5, BRMS1L, UQCRFS1, SYCE1, ZNF532, SMAD9, YWHAZ, SPIRE1, WNK4, GPS1, GLUL, ZBED8, KLHL15, RBBP7, SLC25A3, INSYN2B, LGI3, SLC25A25, LONRF2, RIPOR2, SEPTIN2,
TCEAL6, EFR3B, CCND1, SERBP1, LRPAP1, EXOC5, ARHGAP42, BUB1, EMP2, GLOD4, QPCT, AP5M1, UBAP1L, LY6E, SDHC, KIF3A, ENO2, PIK3R1, CIB2, PKMYT1, CMTR2, STK32A, HAPLN1, SLC25A29, PURA,
CNOT8, SEPTIN6, TPRG1L, YWHAE, TMEM263, CYRIB, AURKA, ZNF281, PEX6, TSPYL5, TCEA1, LINGO1, DNAJB1, HAT1, F11R, SHFL, MNMIP1, PPP1R3C, ABHD2, ETFA, TLX3, RRM2, CA14, CST2, MFAP3,
COMMD7, S100A11, LZTS1, CLCN5, BMPR2, CDK2, CD82, ANKRD46, TPM2, CTSG, DAPK1, CASP7, TUBB4A, TBC1D7, MORF4L1, PLEKHF1, PRDX3, LRRK2, SLC9A7, ARL15, RAB38, SHCBP1, SPATA22, GPM6B, RGS12,
MGAT4A, VPS4B, PSME3, PRDX1, GFM1, USP53, TP53RK, BHLHE40, ALDH1A3, ACBD3, EMB, TBCD, PPM1H, PDLIM5, NDUFA10, EVA1A, IDI1, CBX1, FBLN2, STK24, S100B, GPSM3, AUTS2, FAM217B, PRKCE,
KAZN, CCDC141, RNF145, SFXN1, ADAT1, METTL9, SLC36A1, LOC102724023, STARD10, EFCAB14, STK10, CADM4, VPS35, KANK1, IDH2, TMEM167A, UGT2B7, CD99, ATP6V1D, ZNF714, ADAMTS17, TBX2, SEPTIN11, PRRC1, PTPRJ,
DACT1, EOMES, TMEM170A, NDUFC2, STXBP1, ETV1, COBLL1, KCNAB2, RADX, SPC24, SLF2, OPLAH, NDUFB7, UBE2E1, BTG2, SLC25A5, PBK, MAD2L1BP, ANGPT2, TAB3, ARNT2, CSTB, CTHRC1, FADD, COX4I1,
CDK5R1, PPFIA1, EML4, SMARCA1, PIK3CB, RBM12, RALB, SIRPA, PRAG1, TC2N, TBC1D14, NHSL3, PPP2CA, EFEMP2, HMGCR, ZNF558, CORO1C, CYP2U1, MICOS10-NBL1, GNG7, PDK3, HDGFL3, MSX1, ZC3H13, SRGN,
VPS26C, PYURF, CDC23, ADGRG1, PAX3, FMR1, SPARC, APOE, SNN, ZMAT3, GNPDA1, VDAC1, BEX4, CHML, BMP7, RRAGC, TDRD7, CAPZB, TFPT, TCEAL9, MPG, CTDSPL, RASSF3, TRO, MIA,
GSDMD, PRPF19, TMEM50B, SKA2, NCAM1, IFI16, PLEKHA5, LPXN, OLFM1, APOBEC3C, SHROOM2, OSTF1, NFATC3, UGP2, ST3GAL6, GGH, EMP3, PDHA1, PLEKHB2, HPS4, ALCAM, MCC, RNF19A, NKX2-4, MAP1LC3B,
SPON2, GATA4, CX3CL1, ITFG1, PRNP, TNFRSF14, GGA2, GCSH, EHD3, SGCD, PARP1, CORO2B, PIGY, LAPTM4B, AP1G1, HNRNPR, ZNF652, GREB1, NECAB2, GPR27, BRD7, CYP27A1, FXYD5, SLC16A6, SLC6A17,
SNX18, PRKD3, CCDC144A, VAMP3, NAGK, TSR3, WASF3, NCEH1, ARRDC4, LIMA1, CMC2, MYO9B, NPTX2, MARCKS, TP53INP2, RNASE3, AP3S1, FAM161A, DYNC1I2, PFDN1, ATP5IF1, SMIM29, CPVL, CFAP20, EDA,
PAG1, EPB41L3, IFNAR2, COL14A1, TEX30, COL2A1, ARHGAP19, CLINT1, MCM3, SLC24A5, SOX13, CTSH, SCFD2, GADD45A, ITGA9, TCEAL4, DNAJB11, GFPT1, EPM2AIP1, ZNF853, HEXIM1, IGFBP3, EEIG2, NMU, CRYL1,
C1S, ST8SIA2, KPNA6, NCKAP1, STMN1, BCAN, CCNE1, ZNF91, TMEM215, LONP2, XPC, PRAME, SEPHS2, EIF4A3, RPS6KA5, SLC27A3, HAPSTR1, ATP6V1E1, AKIRIN1, CREBRF, LSAMP, SPICE1, RAD21, ZNF254, GPR161,
TMEM255A, C1orf21, NEK7, SYNJ1, TMEM256, B4GALT4, ACSL1, SPRY4, PANK3, MLIP, ATP6V0E1, APOLD1, FSTL1, LYST, ARHGEF5, ATP6V1H, NRROS, STAT5A, DUSP3, ACTR3, MRPL35, ATP6AP2, MFGE8, OCA2, CYFIP2,
DNAJA4, ZCCHC17, C19orf12, RGS2, NHLRC1, CD63, FARP1, RAB29, ATF5, CA8, NFKBIZ, RGMB, PLEKHO2, CYP4V2, CUL4B, RIOX1, NFYC, DTYMK, EGLN1, ZNF322, SPRING1, OAT, HSPA4, MLXIPL, AFF3,
PEPD, GDF15, PRMT7, H2BC12, TPM3, RNASE12, ADD1, VANGL2, PHC1, VSTM4, ST6GAL1, ZEB2, PHLDA1, LONRF1, AMOT, MYO1D, UQCRC2, ATP7B, BMP2K, SKIC8, CST1, PLEKHA2, CTSF, POMGNT1, GPC4,
GPR19, FAM174B, GTSE1, SLC22A17, TUBA8, DDX19A, CD47, CDKN3, RPL9, FN3KRP, TK1, LNPK, NFKBIE, IL1RAP, PNMA8A, SPDL1, FASN, COL9A2, TSNAX, MAGED1, SCML4, CPOX, MRTFB, NARS2, GYG2,
GSTO1, MXI1, P2RX7, LOXL4, ARTN, MYEF2, RPS6KA3, HES6, NUCKS1, ATG4C, ASPNAT, ANKRD13C, PPIP5K2, COX8A, FARP2, EAF1, LAMP2, SCPEP1, FAM89A, HNRNPA3, MAP10, UGCG, B3GNT2, ICAM1, TPD52L1,
RAB32, ATP6V1B2, MYO1B, CENPN, MMP24OS, ECM1, PDE3B, RGS20, CHCHD6, HMGB3, CRTAC1, GSTP1, DZIP3, SHOC2, CDC42BPG, RAB1A, SEC24A, SYCP2, TRPM1, RARB, WLS, STT3B, TMED10, KDM5B, SULT4A1,
NFATC2, EPB41, PUDP, CARHSP1, TCEAL1, KIRREL1, SEMA6A, TMEM117, BAMBI, INTS6L, PTPN3, FMNL2, LAPTM4A, HMCES, PLEKHG3, GDPD5, CDPF1, LRP12, LYN, MDFI, NEK2, H2AZ1, LAMTOR1, DERA, MBOAT2,
SCIN, PLP1, PHAX, SYK, HBEGF, CHMP2A, ASB11, SNX2, LAMC3, MAT2A, SWAP70, SLC25A11, FAXC, MCM6, LPIN3, MARCKSL1, REEP5, RRAGD, CRISPLD1, KIF23, GK, MYO10, RAB11A, RAD51AP1, TEKTIP1,
NHSL1, AP1S2, PCNA, PRIMA1, ZNF106, STAG3, RAB5B, SEC22B, CLPTM1, FRMD4B, GLB1L, BACE2, MPHOSPH6, ZNF703, CPM, ZMAT2, ASB7, SUMO2, ARRB1, STARD7, HRH2, SOCS4, PHLDA3, TCF19, RAMAC,
GAS7, TAMALIN, PCDHGC3, NSF, SMIM12, CORO1B, CRYAB, TPMT, USP18, CDHR1, SACK1D, IRX5, TWIST2, CYTL1, RHOQ, P4HA3, TGFBR2, RAB15, COPS8, GNAS, XXYLT1, NCK2, CCS, PDK2, PIGA,
PTP4A3, TMED7, GMPR, HOXA10, ANPEP, RBL2, TTYH2, SERPINE2, ZNF331, CTNNBIP1, EXTL1, WTIP, BEX3, NXN, TUBB2A, DDX5, MSMO1, SLC1A4, SNTB1, ATMIN, CALM1, GPR137B, H1-0, GRK2, CELF2,
C11orf96, ADIPOR1, SESN1, ATP2A3, CARMIL1, CCNG1, MYL9, FZD6, NDE1, TM9SF2, DHRS7, KIAA0930, RBMS1, PPM1K, CPEB2, SH3BP5, PARD6G, HABP4, KCNJ13, NCOA4, PPP6R3, CD81, MEF2C, UBE2V1, PGRMC1,
CHSY3, KLHL27, TRIM63, PRC1, PIP4P2, DTWD2, SNTB2, ZNF773, DUSP9, MSN, APBB1, EMP1, GPRC5B, ATP1B3, TSPAN10, MMP8, IER5, TBCA, MLANA, ADRA2A, ARHGDIA, USP51, RXRG, RENBP, GALM,
MAP7D2, UQCC1, MGAT5, TMEM98, MICAL1, SLC25A4, AFF1, C10orf90, PRSS21, CCDC43, WDFY1, FAM111A, BFAR, MED28, SEMA6D, DUSP4, STS, CPEB4, C11orf24, PTPRM, ZNF595, ITPKB, SOAT1, PLCXD1, SYNC,
MAGT1, ADRA2C, RHOBTB3, BCL7C, ZNF266, FABP5, LAP3, TSPAN14, TOR1AIP2, SLC19A2, AEBP1, PDZD2, HEXB, ZFAND5, TMEM51, ACSF2, CGGBP1, TCEANC2, KCNAB1, MARK4, DDX3Y, DUSP6, ALDH2, WFDC1, SGK3,
P4HB, TP53INP1, RER1, RGS10, DAAM2, M6PR, E2F3, BCHE, PRADC1, RPE, YWHAB, PLCG2, NR4A3, DDX3X, GALNT3, PNMA3, SUCO, PIMREG, DSN1, SFMBT1, AS3MT, SORT1, NEDD4L, FNIP1, PKNOX2,
ZNF280B, CTSO, USP9Y, ZNF827, SPAG1, AFF4, DLL3, DYRK1A, MITF, PTPN1, ST6GALNAC2, HMGN2, CHL1, ATXN10, IGSF8, ACSS2, OTUD3, CRACD, ERVK3-1, HSDL1, SLC30A1, TOR1AIP1, RTN4RL1, SQLE, CBFB,
FAM91A1, PTPRU, YTHDF2, GLCE, CCNA2, LCP2, ARL6IP5, SERPINF1, MTFR1L, TRAF3IP2, SLC2A3, PAPOLA, HMG20A, FAM167B, GPD2, CTNNB1, CD99L2, ZNF134, ZNF503, ARMC9, CD70, PARP9, SGK1, ATP8B2, KIF20A,
FMOD, PLK2, RARS1, SCD5, ATP7A, GCNT2, CCNB1, SLC23A1, ACVR1, CLNS1A, TMEM164, IFI27L2, GNAZ, PNRC2, DOCK9, LMTK1, ID2, HIGD1A, MOB1B, MPZ, PIGM, PHTF2, ITIH3, SORBS1, SPRTN,
ANO4, SATB1, EXOC8, EYA1, TLNRD1, VOPP1, KIF1A, AMZ2, SAR1B, RCC2, RAB5C, EFHD1, IRF4, ATP6V0D1, FDFT1, MOB4, SMAP2, ANKS1A, SLC18B1, OSTM1, PRXL2A, ACTR2, SOD2, SKAP2, PFKFB2,
DIPK1B, PPP1CA, GRID2, DEPDC1, FKBP2, ABRACL, MON1B, THBD, YTHDF3, FAM178B, ARL8B, CIPC, NUF2, RAPGEF4, ZFYVE16, TSPAN7, IL16, CYSTM1, MFAP3L, SNX1, QPRT, MMP14, MRPS15, NUDT16, FBXO32,
LRP3, SUSD5, SPSB1, FAM169A, PCYOX1L, CCDC8, PTTG1IP, ANXA6, DYNLRB1, ARHGAP39, IGFBP4, MACROH2A2, ATP6V1A, DEPDC1B, CRABP1, MACROH2A1, ANXA5, PDE6D, TYW2, AFAP1L1, EGR1, HP1BP3, H2AJ, STX7, MDH1,
MBNL3, POLR1A, HOXB7, NASP, NDUFA2, CAPN3, ETV3, DYNLL1, MMP15, PSMD10, TXNDC12, PJA2, RIPK4, ACP5, KCTD15, TTPAL, PI15, SPRY1, LRMDA, USP48, HYCC2, GNG12, SH3BGRL, ZNF689, SEPTIN4,
DPP3, ZNF518B, SRD5A3, CRTAP, ETF1, TAF7, RAB1B, LYRM7, MSANTD3, CHSY1, MLEC, CSF2RA, GNPTAB, BAZ2B, MARCHF7, TAFA5, SYNJ2BP, RAB6B, LRRC58, NAB2, BNC2, LINS1, BTBD10, MPP2, PNKD,
HSPA2, PRPF38A, LMNB1, HADHB, DCXR, CRK, CERT1, CTSV, STOM, KIF20B, MRPL50, ACOT7, RAB11FIP2, TESK2, GLMP, IP6K3, SERPINH1, SDCBP, PXMP4, SOX8, BCAS3, OST4, LGALS3, KDM5D, H2BC21,
RCAN2, ZNF302, TRPV2, MIMS1, CPNE1, TPD52, TMPO, CACNA1H, CYGB, G3BP2, ENPP2, DECR1, RO60, SLC71A2, GPR3, LYSET, MCOLN3, PHACTR1, GIPC3, MFSD12, TRAK2, PER3, PLCG1, TYMS, GSN,
EIF4E2, SELENBP1, MRPL44, RNF144A, B3GLCT, AASS, CHMP2B, C21orf91, WDR91, RRM2B, RAP1GAP, C1orf216, RAB5IF, PTGR3, GAS2L3, RGS9BP, NMRK2, CDCA4, INPP4B, ZNF354C, AP3M2, ANO1, HEY1, SECISBP2L, FTH1,
DHRSX, RAB27A, TRIM58, EPS15, LAMA4, MAGED2, SSU72, TCEAL8, RMND5A, PIK3R3, GRK3, RAB2A, TGFBR1, TMEM229B, CPT1A, NLRP2B, CABLES1, ZNF141, RBPMS, NPLOC4, TNS1, MLPH, DCT, CLEC11A, GJB1,
GPX1, MAFF, HSPA1A, MAT2B, HOXB3, FBXO2, TOP2A, SYAP1, C5orf15, SEPTIN8, ZNF362, UBL3, FZD9, IGFBP2, DTL, RBM11, BIRC7, HSD17B11, SDK2, TSPAN9, HOXB2, PDXDC1, SC5D, THBS2, ARHGEF11,
SNAI2, PRG2, PEX11B, HTRA1, SCARB2, ALDH9A1, LPAR1, DNASE2B, PYCARD, MRPS11, MDM2, KCTD20, SLC12A2, SLC12A7, LDB3, PTK7, UBE2J1, TRIM38, B4GAT1, RNF130, XYLT1, CDKN2C, GPR143, ZNF148, G3BP1,
SNX10, SEPTIN3, PPP1R7, STXBP2, DLC1, MIMS2, KLHL22, IARS2, RFLNB, PGM1, ATP1A4, IFI6, ATP6V1G1, NUDT8, DNAJA1, ENDOD1, CBR3, NDFIP1, GOLGA7B, SNCA, CYP7B1, FUCA1, FCMR, TMCO1, FAM168A,
ACTG1, ISOC1, TMEM59, SLC31A1, ANKRD44, IST1, PSMB2, CCL18, ITGB3, COL15A1, WWC1, MEF2A, SLC7A8, ZBED1, ZNF585B, ERG28, TMF1, SOAT2, TRIB2, EGFL7, GPNMB, HACL2, VAT1, ASAP1, YIF1A,
ZFY, CHST6, ARMCX3, CDC42SE2, PELO, VPS53, TXLNA, TAOK3, DCAF5, CLCN3, NOAZFP, BTG3, CALM3, NCAPG, NDUFA13, SYTL2, B4GALT5, RBM4B, RNF11, SDC3, NXPH4, RAD54L, NEU3, PGAM4, PIK3AP1,
NALF2, SLC35F6, COMMD1, PLXNC1, OSGIN2, MYH10, MOAP1, STAM, CERS4, ZNF100, HMGCS1, ATOX1, ENAH, TMCC2, MICB, MCF2L, ORC6, ARHGAP4, VLDLR, TRIM62, GPX8, ABI1, SYNGR1, DEGS1, ZNF654,
RAB20, ITM2C, CRB1, UBQLN2, CSPG4

Study: GSE213588
